Gene set: Ixazomib_SW 1271
Species: Homo sapiens
Database: Harmonizome dataset Tahoe Therapeutics Tahoe 100M Perturbation Atlas
Description: Ixazomib perturbation in SW 1271 cell line (Tahoe Therapeutics)
Set type: drug perturbation
Association: gene-drug perturbation associations by differential expression of gene following drug perturbation
Measurement: gene expression by RNA-seq

Increased expression (100):
HSP90AA1, GAPDH, FNDC3B, DSCAM, LOC112694756, PALM2AKAP2, SQSTM1, CD44, HSP90AB1, HSP90B1, MACF1, GOLGA4, BIRC3, P4HA1, HNRNPA2B1, SLC2A3, CRIM1, ANXA2, HIVEP2, YBX3, MBNL2, ERO1A, SMAD3, EIF4G2, RICTOR,
SET, PPP1R15A, ZNF292, RAD23B, MSN, IRAK2, CWF19L2, EIF4G1, SREK1, DGKD, MATR3, DYNC1H1, EEF2, ANXA1, WAC, RASAL2, FUS, CDK6, EGLN1, GPBP1, KIF5B, MBNL1, FMNL2, DTNA, ANO6,
ARRDC3, SEC31A, HNRNPU, HELZ, GOLGB1, MAP3K2, NUFIP2, QKI, REV3L, ACTN1, WNK1, BIRC6, ABL2, STAT3, FXR1, YWHAZ, IQGAP1, MYOF, HIPK3, NFKBIA, TTC19, ACTR2, CDCP1, ZNF207, GPRC5A,
HSPH1, RNF145, ADAM17, NR1D2, CCNL1, RBM39, MTHFD1L, TFG, TXNRD1, SAMD4A, UBR3, TNIP1, PDGFA, BSG, SPTAN1, ASXL1, BHLHE40, SPAG9, BNIP3L, ETS1, NUP58, RBPJ, TIPARP, CD59, PGK1

Decreased expression (100):
PTMA VIM IGFBP3 TPT1 TMSB10 ZC3HAV1 GNAS MBD5 HMGA2 OASL DLG1 IGF2 SEMA3A SIPA1L3 RPS23 AOPEP ST3GAL3 VCL RAI14 RPL37A RPL37 MAPKAP1 FMN1 FTH1 ENO2
RPL15 IMMP2L ZNF609 CDH4 SLC25A37 SRSF9 BABAM2 HNRNPH1 ACTG1 RPS29 AGAP1 HJURP PTP4A2 IFITM3 CELF1 ERCC6L2 TPX2 ETV6 RPS8 TOMM20 THSD4 RPS3 ZMYM4 RERE CD2AP
APOLD1 TANC2 FN1 MAML3 SPDL1 TPST1 AP3B1 SERPINE2 EGR1 DNER MAP3K20 SGO2 AGO2 SRPK1 TMEM168 ERN1 MKI67 CDK12 TMEM158 IGF2BP3 PRH1 PYGL CDK13 NOL7 CLNS1A
RPS24 PACS1 GBE1 S100A9 BTBD9 RPS27A N4BP2L2 ATP2B1 ASH1L RPS21 TRMT11 RAI1 STK4 TAOK3 KIF4A CTBP2 CD63 PHLDB2 YEATS2 BPTF ARHGEF28 FAF1 FAM120A PARD3 RPS15
